# Triplication 21Q22 Lys27 Trimethylation GSE48553 1

Organism: Mus musculus
Source: Enrichr library RNAseq Automatic GEO Signatures Mouse
Set type: genes differentially expressed between conditions of a GEO RNA-seq study

Up-regulated or higher (250):
3110070M22Rik, 4930486L24Rik, 6030498E09Rik, Ablim1, AC109138.1, AC182748.3, Acp3, Acss1, Acvr2a, Acy3, Add3, Adgra3, Adgrd1, Adgrg1, Adgrg3, Prg3, Alpl, Amotl1, Angptl7, Ankrd6, Arhgef5, Arpp21, Atp2b2, Atp8b2, Azgp1,
B3gnt2, B3gnt8, Bbof1, BC048546, Bcl11a, Bfsp2, Blk, Bnip5, Brwd1, Bst1, Cacna2d1, Carns1, Ccdc38, Ccnjl, Cd1d1, Cd1d2, Ceacam9, Cers4, Cfap46, Chaf1b, Cirbp, Clca3a1, Cmtm8, Cnksr3, Cntd1,
Col27a1, Col6a6, Coxfa4l3, Cpm, Cpne5, Crip1, Crlf1, Cyb561a3, Cyth1, Cyyr1, Dclk2, Ddc, Dennd2d, Dgcr6, Dhx37, Dlx1, Dnah12, Dnah5, Dnase1l3, Dock9, Dst, Dyrk1a, E130308A19Rik, Edaradd, Efcab12,
Eif2ak3, Entpd5, Epg5, Erg, Ethe1, Ets2, Fam167a, Fgf13, Fhod3, Fibcd1, Fnbp1l, Frmd6, Fzd6, Gabpb1, Gask1a, Gbp3, Get1, Gfra2, Gimap4, Gm13477, Gm14519, Gm15280, Gm20547, Gm42628, Gmfg,
Gnb4, Gpr18, Gramd1c, Gramd4, Grb7, H2-T27, Haao, Hdac11, Hemgn, Hivep3, Hlcs, Hmgcll1, Hmgn1, Hmgn3, Hp1bp3, Hsdl2, Hspb8, Ifi209, Ighg2b, Ighv1-53, Ighv2-5, Il17ra, Il20rb, Il33, Il5ra,
Ipcef1, Jhy, Kbtbd11, Kcnb1, Lamb3, Lax1, Lipo2, Lpcat2, Magi1, Map7, Mfng, Mgst2, Mid1, Morc3, Mospd3, Mta3, Mybpc2, Myl10, Mylk, Myo7a, Myom2, Mzb1, Nebl, Nkd2, Nlrc3,
Npr1, Nptx1, Nr1d1, Nrxn1, Nxf2, Nxpe3, Oas1c, Palm, Pam16, Pcdh11x, Pcdh17, Pcmtd1, Pcp4, Pcyt1b, Pde4b, Pde4d, Pde5a, Pdk1, Pgr, Pigp, Pipox, Pla2g12a, Plcg1, Plod2, Prep,
Mbp, Prkaa2, Prkcq, Prkd2, Prodh, Psmg1, Ptpn14, Pxdn, Pygm, Rag2, Rapgef4, Rd3l, Rdh10, Rdh12, Rfk, Rflnb, Rnase12, Rnf145, Rogdi, Rpl15-ps6, Rpl19-ps12, Rps27a-ps2, Rundc3b, Sapcd1, Scara5,
Scd1, Scd2, Scn2b, Scn4a, Scn4b, Sdc4, Selenbp2, Sh2d5, Sh3bgrl2, Slc17a8, Slc24a5, Slc28a2, Smo, Soat2, Sox13, Spata13, Spint2, Spo11, Srebf1, St3gal6, Stat4, Susd1, Sytl3, Sytl4, Tanc1,
Tbc1d10c, Tdrd9, Tgfb3, Thra, Thsd1, Tifa, Tmc6, Tmem121, Tmem132e, Tmem255a, Tmem59l, Tmsb15l, Tnfsf10, Trgj1, Tspan15, Tspan6, Ttc3, Ube2j1, Ubxn11, Vpreb3, Vps26c, Xlr4a, Xlr4b, Zfp831, Zfp951

Down-regulated or lower (250):
Actg-ps1, Adam11, Adam23, Adgrf5, Aebp1, Ak1, Aldh1a2, Aldh1a7, Angpt2, Angptl2, Angptl4, Ank, Ank3, Anp32b-ps1, Arhgap22, Arhgef10l, Arhgef40, Bcar1, Bgn, Bmp1, Bmpr1a, Cacna1f, Cadm1, Cald1, Carmil1,
Cavin1, Ccdc80, Ccn2, Ccnd1, Cd300ld2, Chn2, Col12a1, Col18a1, Col2a1, Col4a1, Col4a2, Col6a1, Col6a2, Col8a1, Cttn, Cxcl12, Cxcl14, Cyp1b1, Dapk1, Dclk1, Ddah1, Dlg5, E030024N20Rik, Efemp1, Epdr1,
Ephb2, Fat1, Fbxw8, Fmnl3, Fn1, Fos, Fosb, Fscn1, Ftl1-ps2, Ftl2-ps, Fubp3, Galnt9, Gcnt2, Gm10045, Gm10268, Gm10284, Gm10291, Gm10293, Gm10313, Gm10343, Gm10689, Gm11599, Gm11687, Gm11847, Gm12017,
Gm12033, Gm12174, Gm12331, Gm12346, Gm12912, Gm12922, Gm13121, Gm13160, Gm13167, Gm13341, Gm13436, Gm13456, Gm13493, Gm13577, Gm13680, Gm14017, Gm14111, Gm14303, Gm14586, Gm14681, Gm14730, Gm14760, Gm15013, Gm20521, Gm21399,
Gm2445, Gm2676, Gm28437, Gm4217, Gm43008, Gm4613, Gm4859, Gm4968, Gm5070, Gm5148, Gm5451, Gm5586, Gm5643, Gm5842, Gm5869, Gm5883, Gm5937, Gm6065, Gm6139, Gm6153, Gm6210, Gm6375, Gm6560, Gm6758, Gm6767,
Gm7027, Gm7206, Gm7299, Gm7399, Gm7418, Gm7589, Gm7729, Gm8337, Gm8524, Gm8618, Gm8756, Gm8925, Gm8991, Gm9013, Gm9083, Gm9234, Gm9294, Gm9320, Gpat2, Gpr176, Gpr85, Grem2, H2ac19, Heyl, Hmga2,
Hmgb1-ps1, Hmgb1-ps9, Hoxb4, Hspa1a, Ighv1-54, Ighv1-76, Irs1, Kcng1, Klf10, Klf4, Lgr6, Loxl3, Ltbp2, Marveld1, Masp1, Mme, Mrap2, Mrc2, Muc13, Nav2, Nfic, Ngf, Nr2f6, Olfm1, Olfml3,
Osbpl3, Osmr, Pald1, Pcdh1, Pcolce, Pdgfra, Pdgfrb, Pex2, Phldb1, Plin4, Ptgfrn, Ptprg, Ptprk, Ptprn, Radx, Rbfox2, Rcn3, Rhobtb3, RP23-385G14.1, Rpl10-ps2, Rpl14-ps1, Rpl17-ps8, Rpl18-ps2, Rpl28-ps3, Rpl3-ps2,
Rpl31-ps12, Rpl31-ps14, Rpl31-ps9, Rpl38-ps2, Rpl6l, Rpl9-ps6, Rplp1rt, Rps12-ps24, Rps12-ps9, Rps15a-ps6, Rps15a-ps7, Rps18-ps3, Rps2-ps5, Rps2-ps6, Rps24-ps3, Rps3a3, Rps4x-ps, Rps8-ps1, Rspo2, Sfrp2, Shisa2, Shox2, Slc5a9, Slc7a8, Sox9,
Sp7, Sparc, Srpx2, St3gal5, Stard13, Stc1, Svep1, Syt13, Syt17, Tbx18, Thy1, Tjp2, Tmem158, Tmem47, Tnc, Tnfrsf12a, Tnfrsf8, Tnfsf13, Tns2, Tsc22d1, Tubb4b-ps1, Vcam1, Zcchc14, Zfp948, Zfp968-ps

Study: GSE48553
